Organism: Homo sapiens
Source: CM4AI KOLF21J CRISPRi Gene Perturbation Atlas, Harmonizome

Up-regulated genes (223):
A1CF, ACKR2, ACVRL1, ADAM7, AGAP2, AKAP17A, AKR1B15, AKR7A3, AMDHD1, ANKHD1, ANKRD44, ARID3C, ASB5, BATF2, BNC1, BOLL, BPIFA3, BPIFB3, BTG1, BTG4, C1QTNF8, C5orf46, C7orf57, CALHM4, CAMSAP2,
CARD18, CATSPERQ, CCDC198, CCDC73, CCN3, CD180, CD68, CER1, CFAP141, CFAP90, CFI, CLDN12, CNTN3, COL15A1, CPED1, CPLX1, CPLX4, CPNE5, CPS1, CRYBB2, CRYZ, CSAG3, CSF3R, CSPP1, CST11,
CTSL, CXorf58, CYSLTR1, DEFA6, DEFB131B, DERPC, DLX4, DMRT1, DMRTB1, DNAAF1, DNAI2, DNAJC9, DND1, EIF3CL, ELAVL4, ERFL, EYA1, FAM110D, FAM161B, FBL, FER1L5, FGF10, FKBP1C, FMOD, FOLH1,
FOXD1, FOXN4, FRG2C, FRK, FSIP2, FXYD2, GALNTL5, GCOM1, GKAP1, GLYATL1B, GNG8, GOLGA8H, GPR151, GPR61, GPR62, GPT, GRXCR2, GSC2, GSG1, HPX, ICAM4, IFITM10, IGSF6, IKZF2, IL1R1,
INHBB, KCNS2, KHDC1L, KRI1, LAPTM5, LMF2, LOC124903372, LONRF3, LPA, LRRC73, LRTM2, LY96, LYVE1, MARCO, MC4R, MDK, MFAP4, MFAP5, MGP, MKRN2OS, MPO, MT1E, MUC1, MYL4, NANOS3,
NAPSA, NCKAP1L, NEU4, NFATC4, NKIRAS1, NKPD1, NMBR, NOTCH2NLR, NOTUM, NPBWR1, NPFFR1, NT5C1A, NT5C1B, OR1A1, OR52N2, OSGIN1, P2RX7, PAX5, PAXBP1, PCDHA11, PCDHA2, PCDHAC1, PENK, PGM5, PIDD1,
PIK3R2, PITX2, PLA2G10, POP7, POU3F3, PRDM12, PRDX6, PROC, PRODH2, PRR35, PRSS54, PSD2, PTAFR, PTGFR, PTK6, PTPRC, PXT1, RASD1, RASSF10, RBM20, RBM24, RGS19, RPS17, RRH, RSAD2,
RTKN2, SDSL, SERPINI2, SGPL1, SH3TC2, SHLD3, SHROOM1, SIDT1, SIGLEC15, SIM2, SIRT4, SIX3, SLC22A9, SLC24A4, SLC32A1, SLC9C2, SMIM10L2A, SMIM11, SMIM26, SOS2, SPRYD3, SRD5A2, TACSTD2, TAS2R9, TBX1,
TCEAL7, TMC6, TMEM179B, TMEM215, TMIGD1, TMIGD3, TREML1, TRIM31, TRIM63, TRIM74, TRMT1L, TRPV2, TSLP, TTYH2, ULK3, UMOD, VSIG10L2, WDR43, YTHDC2, ZBED6, ZIC4, ZNF726, ZNF804A

Silenced gene: PHPT1
